Organism: Homo sapiens
Source: Enrichr library LINCS L1000 Chem Pert
Set type: genes differentially expressed after treatment with a drug or compound
Resource: https://clue.io/

Up-regulated or higher (95):
AAGAB ABI2 ABI3BP ACLY ADA2 ADAM17 ADCK2 AGPAT1 AKR1A1 AP2S1 ATP2B1 B4GALT4 BATF BTBD2 C6orf62 CCHCR1 CCL18 CCNC CDC23 CDK16 CHML CMAS COL1A1 COPZ1 DDX27
DNAH3 DNAI2 DPM2 DTNB EHMT1 ERAL1 ESR1 FGFR4 FRMPD4 FZD1 FZD2 GINS3 GLUL GOLGA1 HEATR1 IGHM IL12A IL13RA1 IL17RC INVS IRS1 ITGB3 ITGB4 ITSN1 KATNA1
KCNA5 KCNAB1 KCND2 KCNQ1DN KDM4C KLK3 LOC644450 MAP3K3 MARS1 MCFD2 MIS18A NAXD NPBWR2 NPR2 NR0B1 NR0B2 NR3C1 NRP1 NUSAP1 OGDH PGRMC1 PIGF PMP22 PNMA2 PREPL
PTPRB PTPRJ RAB27A RAD51C RNF34 SYK TADA3 TAF4 TBC1D1 TCTN3 THRA TIMELESS TMEM97 TNK2 TRAM2 TRIM13 UBE2C UCP3 WASHC3 ZNF355P

Down-regulated or lower (75):
ABCG1 ADH1B ADRB1 AKR7A3 ALDH1B1 ALDH6A1 ALMS1 APC ATP6V1D ATXN7L1 BTBD7 CALM1 CAPN1 CCNK CD84 CENPC CENPS CEP164 CLN8 CRYZ CYP4A11 DGCR6L DPYD DSCR4 EML3
FAM149A FAM162A FBXW4P1 FERMT2 FEV FST FSTL3 GET1 GPX7 H2BC8 H4C4 HEATR1 HNRNPH2 KDM5B KIAA0509 LYRM1 MIF MLN MSH6 MTERF3 NPEPL1 OXA1L PCM1 PIK3C2B PKLR
PLA2G15 PPP1R17 RAI14 REEP4 RPA1 RPS6KA1 RREB1 SPINK2 TERF2IP TMEM109 TRAM2 TRIB3 TSPAN4 UBE3C UTP25 ZNF783 ZNF787 ZNF79 ZNF862 ZNHIT2 ZNHIT3 ZNHIT6 ZWINT ZXDB ZXDC

Set: CPC006 SKLU1 6H-dorsomorphin dihydrochloride-10.0
